Set: BRAF DRUG HUMAN GSE50791 SAMPLE 2541
Species: Homo sapiens
Database: KEA3, kinase perturbations GEO library
Content: genes that change after a single kinase is perturbed (GEO study)

Genes (301):
ODC1, NDUFAF2, ATIC, SLC2A1, PFN1, GEMIN4, PPP1R14B, DDX18, PSMB7, ANXA10, TNFRSF21, TFDP1, RPL29, KPNB1, LDHB, TRIB1, PSMC3, ITGB5, POMP, LDLR, COPRS, RPS27A, TMSB10, CCND1, JTB,
TIMP1, SF3A3, POLR2F, CEBPB, PLOD3, IMPDH2, HSP90AB1, SDF2L1, TUBB4B, MRPS6, PTBP1, NUDC, PSMA5, DCTPP1, POLE3, DCBLD2, ZNF593, AIMP2, GNL2, PSMD12, FASN, NUCLEOLIN, TM4SF1, CD81, RCC2,
TIMM10, UBB, TFAM, RPL35, PKM, POM121C, RPS11, LDHA, TOMM34, C1QBP, H4C3, RHEB, INPP1, MRPL17, RPL27, MAT2A, MRFAP1, BCAP31, RBM14, RPL13AP20, NOP10, DNMT1, EIF5A, SLC7A1, YWHAQ,
MYC, SLC7A5, MALL, YARS1, ACTB, RPL6, IER3, BOLA2, LAPTM4B, PLSCR3, PPP1CC, CCT7, RPS15, GCNT3, ERRFI1, RRS1, DKC1, EIF4G2, CSE1L, UTP4, RPS8, MRPS17, PRMT3, HSPH1, ENO1,
NAP1L4, SCD, EIF3I, CCT3, STRAP, RPS7, ZNF207, GSTO1, SERPINE2, PPM1G, SRSF6, MSN, NCLN, LYAR, SNRPB, CTPS1, MRPL36, CCDC86, EMG1, GSPT1, RABEPK, CDK2AP1, MIF, SNRPG, PTDSS1,
TXN, DBNDD2, PSMB6, TNFRSF12A, COPS3, CDC20, EZR, GTPBP4, RPP40, UBE2M, COX17, CTXN1, EIF1, MRPL14, EIF3B, ZMPSTE24, HSPA9, CDC45, CCT8, TOMM40, IRAK1, PSMB5, AK2, SLC25A5, RPL19,
CENPB, RPL21, SOWAHC, TIMCC, MRGBP, LY6E, PHLDA2, GATAD2A, DDX21, BRIX1, RANGAP1, TRIP13, UCHL3, TFRC, DDX1, ADAP1, GTF3A, DNAJA1, SOD1, DNAJC9, CLDN2, MAPRE1, STIP1, EIF4A1, PSMB3,
HSP90B1, ADRM1, SRSF1, PAICS, BZW2, POLE4, EBNA1BP2, SLC52A2, TUBA4A, SRSF2, RRP36, UTP11, PRELID1, RAN, NDUFB9, RANBP1, PSMD8, HSPD1, YBX3, NIP7, SQLE, DHX15, PELO, ADSL, KLK6,
YBX1, NHP2, FAU, HNRNPD, SLC16A3, GTF2E2, AHSA1, EIF6, RSL24D1, LRP8, HSPA8, DSCC1, SEPTIN9, CMC2, POLR2H, PSMC1, GOT2, ERH, RPS19, HSP90AA1, FEN1, MANF, C11ORF48, FTL, MRPL32,
HNRNPAB, NTSR1, CALB2, SLC35F2, SRPRB, MTHFD2, TGFBI, STRA13, CKS2, TESC, TOMM6, PRDX1, ANXA2P2, SLC25A39, FKBP4, PSMC2, UTP6, RPN1, CFL1, TUBA1A, NOP16, SNRPF, IFNGR1, NOL7, NSUN2,
CHCHD2, HSPE1, SET, PUF60, ANP32B, PSMB2, RSL1D1, TUBA1B, CCT2, DDX39A, AHCY, TPI1, PSMB1, GARS1, PRDX4, RPF2, TRNP1, TBCA, SLC1A5, EIF3E, CDC37, RARS1, DNAJA3, SLC75A1, DNAJB11,
FBL, TUBA1C, NXT1, TUBB, TOMM5, RAB5IF, REXO2, SNRPA1, IMP4, PRNP, GLA, EGR1, CKLF, AGO2, NPM3, MCM3, NAA20, PA2G4, SRRT, SLIRP, BOP1, F2R, NOL11, NME1, MTAP,
NOP56
